# CRCGN013_HEPG2_24H:H04

Organism: Homo sapiens
Source: Harmonizome dataset Carcinogenome Chemical Perturbation Carcinogenicity Signatures
Set type: small molecule perturbation
Association: gene-small molecule perturbation associations by differential expression of gene following small molecule perturbation
Measurement: gene expression by L1000 assay

methacrylonitrile 5.22 um perturbation at 24 h in HEPG2 (Carcinogenome)

Increased expression (16):
PPARG, STIMATE, EPN2, LCN2, CHMP6, MYLK, RAB11FIP1, STXBP2, RXYLT1, LSR, GRWD1, JADE2, CYCS, RFNG, KLHL21, PACSIN3

Decreased expression (18):
PCNA, UGDH, EGF, MAP7, NRIP1, CNDP2, PKIG, EIF5, CPSF4, GNAS, AZGP1, HLA-DMA, OXA1L, BMPR1B, TLCD3A, GET1, IFRD2, ABCF3
